Gene set: PSEN1
Organism: Homo sapiens
Source: Harmonizome dataset CM4AI KOLF21J CRISPRi Gene Perturbation Atlas
Set type: gene perturbation
Association: gene-gene perturbation associations by differential expression of gene A following perturbation of gene B
Measurement: gene expression by RNA-seq
presenilin 1. Alzheimer's disease (AD) patients with an inherited form of the disease carry mutations in the presenilin proteins (PSEN1; PSEN2) or in the amyloid precursor protein (APP). These disease-linked mutations result in increased production of the longer form of amyloid-beta (main component of amyloid deposits found in AD brains). Presenilins are postulated to regulate APP processing through their effects on gamma-secretase, an enzyme that cleaves APP. Also, it is thought that the presenilins are involved in the cleavage of the Notch receptor, such that they either directly regulate gamma-secretase activity or themselves are protease enzymes. Several alternatively spliced transcript variants encoding different isoforms have been identified for this gene, the full-length nature of only some have been determined. [provided by RefSeq, Aug 2008] (NCBI Entrez Gene Database, 5663)

Increased expression (245):
LIPH, TRIM77, RFPL2, TRPV6, OXTR, ZNF556, NLRP10, ARRDC5, OCSTAMP, PRSS36, PLK5, HCRTR2, GPR22, LRG1, FGL2, DNASE1L2, DPEP2, OSGIN1, RIMBP2, KCNJ9, OLIG3, SIGLEC1, SIGLEC5, SIGLEC9, LGI1,
MISP, PTCD3, PSTPIP1, LOXL4, NLRP6, PF4V1, SLX1A, CCDC166, DMRTC1, GALNT15, TRPM8, LRRC74B, NFE2, ZC2HC1B, C12orf71, AIRE, SPX, SPACA5, OIT3, GAD2, KRTAP5-9, RAMP3, EMCN, DDX53, HIGD1C,
CYP2C19, SLC26A7, LOC122455340, MCHR2, OPRM1, SCEL, MYH2, ACER1, APOBEC3H, DOK2, GPR37L1, FAM228A, CLEC6A, GNGT2, CCDC163, FLACC1, DRC2, EPCIP, TNS1-AS1, OR52P1, CFAP90, LHFPL7, GARIN5B, CHCT1, MPIG6B,
ERFE, SOAT2, OR13H1, SLC35A5, LGALS7B, CLDN5, CCDC17, DMP1, CD300LG, ERBB2, FAM3D, TBX22, MAP3K6, CFHR3, IRF4, CLEC3A, GOLGA6L4, HAL, SHC4, FRK, ALKBH6, PRR5, PIWIL1, OVOL3, ZIC4,
CXCL16, CYP3A4, TPBGL, RBPJL, QNG1, CACTIN, MAP3K19, SFSWAP, KLF1, PGR, KLHL41, TBC1D10C, UBXN10, CRYBB3, DPRX, TFB2M, CSF1R, UBL3, CDHR5, FATE1, LYG1, C11orf91, HHLA2, GOLGA6A, GOLGA6C,
ZIM2, TAT, SMIM10, CEL, TIPE2, KCNV1, TBX1, KLK6, KLK14, CCDC27, ALDH3B1, HUS1B, SLC52A1, SERINC4, SLC11A1, GPR61, CPA6, VAV1, CXCR5, KIFC2, COL6A5, NLRC3, APLNR, DRC1, KRT3,
NPIPB15, ESPNL, EDIL3, KRT15, KCNC2, DBX2, CHRFAM7A, LAMB3, ABI3, DOHH, HSPB7, SSC5D, LRRC24, ITGBL1, KCNA6, CHRM1, OR56A1, PHOX2A, GPR150, CYBB, GPR149, KRTAP5-11, OPTC, TMEM132D, SLITRK1,
SLITRK3, PRSS51, PRSS53, PORCN, FBXW4, UGT8, YBEY, ADAR, PSMF1, NKX3-1, CSNK1A1, DNLZ, ZNF213, UPK2, POU2AF3, TANC2, SEMA7A, PSKH1, SDHB, TSTD1, TET1, TRIM6, BTBD19, STEAP1B, PRKAR1B,
DSE, LSM11, VIRMA, ECI1, ARHGAP1, DUSP6, PSMD1, FAM120C, ACTR1B, IKBKG, TCEAL9, ZXDC, HSPA9, SHOC2, FKBP14, POLN, H3C2, BTN2A2, NUP35, CLTB, APCDD1L, POLD3, UFSP2, LYRM9, WDR12,
MTRF1, RERG, THAP1, CHFR, SLC12A1, HS6ST1, SLC39A14, VCF2, DSTN, E2F7, FSTL5, KCNC4, CEP76, RHOA, PSMA1, BCLAF3, PCTP, CHD2, TRPV2, ATAD3C

Decreased expression (125):
- CTDP1 (CTD phosphatase 1)
- TP73 (tumor protein p73)
- ZNF284 (zinc finger protein 284)
- TNFSF13B (TNF superfamily member 13b)
- FGF12 (fibroblast growth factor 12)
- TAS2R30 (taste 2 receptor member 30)
- NUFIP1 (nuclear FMR1 interacting protein 1)
- EBF4 (EBF transcription factor 4)
- CLC (Charcot-Leyden crystal galectin)
- RAI2 (retinoic acid induced 2)
- PSEN1 (presenilin 1)
- ADAM32 (ADAM metallopeptidase domain 32)
- ATP8B4 (ATPase phospholipid transporting 8B4 (putative))
- NUDT13 (nudix hydrolase 13)
- TNFSF12 (TNF superfamily member 12)
- RAB3A (RAB3A, member RAS oncogene family)
- APLN (apelin)
- LYST (lysosomal trafficking regulator)
- NRG2 (neuregulin 2)
- TXNDC9 (thioredoxin domain containing 9)
- HID1 (HID1 domain containing)
- MROH7 (maestro heat like repeat family member 7)
- H1-1 (H1.1 linker histone, cluster member)
- TRAK1 (trafficking kinesin protein 1)
- VPS35L (VPS35 endosomal protein sorting factor like)
- TRIM2 (tripartite motif containing 2)
- SEPTIN4 (septin 4)
- TAFA4 (TAFA chemokine like family member 4)
- EXD1 (exonuclease 3'-5' domain containing 1)
- H4C9 (H4 clustered histone 9)
- EFNB3 (ephrin B3)
- FRAT2 (FRAT regulator of Wnt signaling pathway 2)
- ENTPD5 (ectonucleoside triphosphate diphosphohydrolase 5)
- DPP8 (dipeptidyl peptidase 8)
- ACVR1C (activin A receptor type 1C)
- SOS2 (SOS Ras/Rho guanine nucleotide exchange factor 2)
- FKBPL (FKBP prolyl isomerase like)
- TNFAIP6 (TNF alpha induced protein 6)
- MCRIP2 (MAPK regulated corepressor interacting protein 2)
- ARSI (arylsulfatase family member I)
- DNAAF1 (dynein axonemal assembly factor 1)
- FAM186A (family with sequence similarity 186 member A)
- SLC15A5 (solute carrier family 15 member 5)
- SH2D7 (SH2 domain containing 7)
- H3C13 (H3 clustered histone 13)
- CFAP157 (cilia and flagella associated protein 157)
- TRA2B (transformer 2 beta homolog)
- COL6A6 (collagen type VI alpha 6 chain)
- UPB1 (beta-ureidopropionase 1)
- DUSP9 (dual specificity phosphatase 9)
- PAK3 (p21 (RAC1) activated kinase 3)
- PEX12 (peroxisomal biogenesis factor 12)
- GABRB2 (gamma-aminobutyric acid type A receptor subunit beta2)
- C1orf167 (chromosome 1 open reading frame 167)
- FAM153A (family with sequence similarity 153 member A)
- RB1CC1 (RB1 inducible coiled-coil 1)
- APOBEC4 (apolipoprotein B mRNA editing enzyme catalytic polypeptide like 4)
- C1QTNF1 (C1q and TNF related 1)
- PRXL2B (peroxiredoxin like 2B)
- SPATC1 (spermatogenesis and centriole associated 1)
- ERCC8 (ERCC excision repair 8, CSA ubiquitin ligase complex subunit)
- HAX1 (HCLS1 associated protein X-1)
- C5orf47 (chromosome 5 open reading frame 47)
- GPR179 (G protein-coupled receptor 179)
- PLAC8 (placenta associated 8)
- IFITM10 (interferon induced transmembrane protein 10)
- ANXA1 (annexin A1)
- TMEM45B (transmembrane protein 45B)
- ZNF333 (zinc finger protein 333)
- DUOX2 (dual oxidase 2)
- GSDMA (gasdermin A)
- ECE2 (endothelin converting enzyme 2)
- ALDH1A1 (aldehyde dehydrogenase 1 family member A1)
- LGR6 (leucine rich repeat containing G protein-coupled receptor 6)
- PCDHGA11 (protocadherin gamma subfamily A, 11)
- ELL3 (elongation factor for RNA polymerase II 3)
- CPLX1 (complexin 1)
- FAM110D (family with sequence similarity 110 member D)
- RAPGEF3 (Rap guanine nucleotide exchange factor 3)
- ATP8B2 (ATPase phospholipid transporting 8B2)
- AKR1B15 (aldo-keto reductase family 1 member B15)
- DDAH1 (dimethylarginine dimethylaminohydrolase 1)
- NR2E3 (nuclear receptor subfamily 2 group E member 3)
- XRN2 (5'-3' exoribonuclease 2)
- RALGAPA1 (Ral GTPase activating protein catalytic subunit alpha 1)
- PROCA1 (protein interacting with cyclin A1)
- NEK6 (NIMA related kinase 6)
- PEX6 (peroxisomal biogenesis factor 6)
- METTL15 (methyltransferase 15, mitochondrial 12S rRNA N4-cytidine)
- PARD3B (par-3 family cell polarity regulator beta)
- EEF1A2 (eukaryotic translation elongation factor 1 alpha 2)
- KCTD16 (potassium channel tetramerization domain containing 16)
- VAPA (VAMP associated protein A)
- FOXL2 (forkhead box L2)
- ATXN7L2 (ataxin 7 like 2)
- UVSSA (UV stimulated scaffold protein A)
- PLAA (phospholipase A2 activating protein)
- SKIC8 (SKI8 subunit of superkiller complex)
- DVL1 (dishevelled segment polarity protein 1)
- UBN1 (ubinuclein 1)
- EGFL7 (EGF like domain multiple 7)
- EDEM3 (ER degradation enhancing alpha-mannosidase like protein 3)
- OCIAD1 (OCIA domain containing 1)
- SULT1C4 (sulfotransferase family 1C member 4)
- ADCY10 (adenylate cyclase 10)
- TYMP (thymidine phosphorylase)
- ZNF222 (zinc finger protein 222)
- TFIP11 (tuftelin interacting protein 11)
- ZNF518B (zinc finger protein 518B)
- ME2 (malic enzyme 2)
- DORIP1 (dopamine receptor interacting protein 1)
- POLR2J (RNA polymerase II subunit J)
- RPL39L (ribosomal protein L39 like)
- ZNF774 (zinc finger protein 774)
- PIM1 (Pim-1 proto-oncogene, serine/threonine kinase)
- RSU1 (Ras suppressor protein 1)
- DLG2 (discs large MAGUK scaffold protein 2)
- FAM8A1 (family with sequence similarity 8 member A1)
- MTA1 (metastasis associated 1)
- FAM162A (family with sequence similarity 162 member A)
- PSMD6 (proteasome 26S subunit, non-ATPase 6)
- COTL1 (coactosin like F-actin binding protein 1)
- RNH1 (ribonuclease/angiogenin inhibitor 1)
- PSMB5 (proteasome 20S subunit beta 5)
- PIK3CA (phosphatidylinositol-4,5-bisphosphate 3-kinase catalytic subunit alpha)
